Gene set: Lumateperone (tosylate)_NCI-H23
Species: Homo sapiens
Database: Harmonizome dataset Tahoe Therapeutics Tahoe 100M Perturbation Atlas
Description: Lumateperone (tosylate) perturbation in NCI-H23 cell line (Tahoe Therapeutics)
Set type: drug perturbation
Association: gene-drug perturbation associations by differential expression of gene following drug perturbation
Measurement: gene expression by RNA-seq

Increased expression (100):
- ITPR2 (inositol 1,4,5-trisphosphate receptor type 2)
- AKAP12 (A-kinase anchoring protein 12)
- MCL1 (MCL1 apoptosis regulator, BCL2 family member)
- ERRFI1 (ERBB receptor feedback inhibitor 1)
- GBE1 (1,4-alpha-glucan branching enzyme 1)
- PRELID2 (PRELI domain containing 2)
- INTS6 (integrator complex subunit 6)
- AEBP2 (AE binding protein 2)
- HERC4 (HECT and RLD domain containing E3 ubiquitin protein ligase 4)
- IMMP2L (inner mitochondrial membrane peptidase subunit 2)
- PDLIM5 (PDZ and LIM domain 5)
- AFF3 (ALF transcription elongation factor 3)
- WWOX (WW domain containing oxidoreductase)
- HOMER1 (homer scaffold protein 1)
- PDE10A (phosphodiesterase 10A)
- RIMS2 (regulating synaptic membrane exocytosis 2)
- YBX3 (Y-box binding protein 3)
- EIF4G3 (eukaryotic translation initiation factor 4 gamma 3)
- MDGA2 (MAM domain containing glycosylphosphatidylinositol anchor 2)
- FMNL2 (formin like 2)
- HNRNPA2B1 (heterogeneous nuclear ribonucleoprotein A2/B1)
- ELL2 (elongation factor for RNA polymerase II 2)
- ZSWIM6 (zinc finger SWIM-type containing 6)
- AGAP1 (ArfGAP with GTPase domain, ankyrin repeat and PH domain 1)
- DOCK5 (dedicator of cytokinesis 5)
- PDE4D (phosphodiesterase 4D)
- MYH9 (myosin heavy chain 9)
- PRH1 (proline rich protein HaeIII subfamily 1)
- SFPQ (splicing factor proline and glutamine rich)
- ATXN1 (ataxin 1)
- PRKCE (protein kinase C epsilon)
- GRAMD1B (GRAM domain containing 1B)
- PPP6R3 (protein phosphatase 6 regulatory subunit 3)
- SHANK2 (SH3 and multiple ankyrin repeat domains 2)
- HMGA2 (high mobility group AT-hook 2)
- ERC1 (ELKS/RAB6-interacting/CAST family member 1)
- KCNMA1 (potassium calcium-activated channel subfamily M alpha 1)
- PITPNC1 (phosphatidylinositol transfer protein cytoplasmic 1)
- SYNE2 (spectrin repeat containing nuclear envelope protein 2)
- HSPA8 (heat shock protein family A (Hsp70) member 8)
- IGF1R (insulin like growth factor 1 receptor)
- VCL (vinculin)
- ITGB1 (integrin subunit beta 1)
- ERO1A (endoplasmic reticulum oxidoreductase 1 alpha)
- CAPRIN2 (caprin family member 2)
- CTTN (cortactin)
- WNT2B (Wnt family member 2B)
- TANC2 (tetratricopeptide repeat, ankyrin repeat and coiled-coil containing 2)
- TRA2A (transformer 2 alpha homolog)
- HIVEP2 (HIVEP zinc finger 2)
- DOCK1 (dedicator of cytokinesis 1)
- PTPRN2 (protein tyrosine phosphatase receptor type N2)
- EXOC4 (exocyst complex component 4)
- RBM39 (RNA binding motif protein 39)
- DNAJA1 (DnaJ heat shock protein family (Hsp40) member A1)
- RABGAP1L (RAB GTPase activating protein 1 like)
- DST (dystonin)
- NR4A3 (nuclear receptor subfamily 4 group A member 3)
- WWTR1 (WW domain containing transcription regulator 1)
- VMP1 (vacuole membrane protein 1)
- HDAC4 (histone deacetylase 4)
- NEK10 (NIMA related kinase 10)
- MBD5 (methyl-CpG binding domain protein 5)
- THSD4 (thrombospondin type 1 domain containing 4)
- YAP1 (Yes1 associated transcriptional regulator)
- FNDC3B (fibronectin type III domain containing 3B)
- SPTAN1 (spectrin alpha, non-erythrocytic 1)
- EXT1 (exostosin glycosyltransferase 1)
- CACNA2D1 (calcium voltage-gated channel auxiliary subunit alpha2delta 1)
- PYGL (glycogen phosphorylase L)
- USP34 (ubiquitin specific peptidase 34)
- NPM1 (nucleophosmin 1)
- DSCAM (DS cell adhesion molecule)
- RBFOX2 (RNA binding fox-1 homolog 2)
- OSMR (oncostatin M receptor)
- PARP14 (poly(ADP-ribose) polymerase family member 14)
- SDK1 (sidekick cell adhesion molecule 1)
- USP9X (ubiquitin specific peptidase 9 X-linked)
- XKR6 (XK related 6)
- HNRNPC (heterogeneous nuclear ribonucleoprotein C)
- UBR4 (ubiquitin protein ligase E3 component n-recognin 4)
- TRIM59 (tripartite motif containing 59)
- MAGI2 (membrane associated guanylate kinase, WW and PDZ domain containing 2)
- ZYX (zyxin)
- VCP (valosin containing protein)
- DDX39B (DExD-box helicase 39B)
- PCBP2 (poly(rC) binding protein 2)
- CFAP44 (cilia and flagella associated protein 44)
- CTNNA1 (catenin alpha 1)
- SRSF6 (serine and arginine rich splicing factor 6)
- INTS3 (integrator complex subunit 3)
- PMM2 (phosphomannomutase 2)
- ASAP1 (ArfGAP with SH3 domain, ankyrin repeat and PH domain 1)
- STX8 (syntaxin 8)
- TBC1D22A (TBC1 domain family member 22A)
- ACTR3 (actin related protein 3)
- BNC2 (basonuclin zinc finger protein 2)
- MACF1 (microtubule actin crosslinking factor 1)
- SETX (senataxin)
- MCTP1 (multiple C2 and transmembrane domain containing 1)

Decreased expression (100):
GAPDH, TXNRD1, TFPI2, PABPC1, VIM, PTMA, TPI1, RTN4, TMSB10, KTN1, EEF2, RPL35A, PFN1, EGR1, RPS8, ATP5F1B, HMGA1, RPS21, RPLP1, RPL12, SMC4, PHIP, YBX1, RPL37, LDHB,
MYL12B, SRGAP1, TRIO, GATAD2B, PHLDA1, DEK, SBF2, SINHCAF, SCAF11, CAPZA1, TMEM165, XPO1, RPS6, WASF2, RPS15, ZFR, POLR2A, RUSC2, ZNF292, HSPD1, RPL26, BSG, RPLP0, SENP6, CSDE1,
RPL5, BBX, CBX3, PKM, TOP2A, MKI67, STAT1, RPL8, FTL, GOLGA4, RPS27, RPL34, CMSS1, RSF1, MARCHF4, IGF2, RPL37A, SEPTIN7, CENPF, ANKRD12, ADAR, RPS19, EIF5B, EIF1, TUBA1B,
TAX1BP1, TLK1, RB1CC1, UBE2K, RPLP2, PTEN, RPS3, GLO1, MAP3K14, ACTR2, RPS24, KCMF1, RBM25, MATR3, RPL19, NACA, KDM2A, SRPK1, CCT4, NOP58, RPL32, TMBIM6, ADGRG6, ATXN2, RNF38
